Lpi Non-Alcoholic Nafld Nash GSE138946 1
Mus musculus, Enrichr library RNAseq Automatic GEO Signatures Mouse

Study: GSE138946
Set type: genes differentially expressed between conditions of a GEO RNA-seq study

Up-regulated or higher (250):
1700010I14Rik, Aacs, Abhd5, Acsl4, Afg2a, Agps, Akap5, Alg2, Anp32e, Ap1b1, Aph1c, Arhgdia, Arl14ep, Atf4, Bhlha15, Brwd1, Btaf1, Bysl, Casp8, Ccdc86, Ccnyl1, Cd300lb, Cdc50a, Cebpz, Cfap20dc,
Ciapin1, Cmtm6, Cog3, Colec12, Cox10, Crnkl1, Cse1l, Ctps1, Cul5, D430041D05Rik, Ddx18, Ddx19b, Ddx21, Ddx3x, Ddx3y, Dhcr7, Dhx30, Dhx33, Dkk1, Dnajb5, Dnajc11, Dnajc5, Dnmt3b, Edem3, Eef1e1,
Eif2ak3, Eif4a1, Eme2, Eml4, Entpd7, Epm2aip1, Esrrg, Etv6, Exosc1, Fam135a, Fem1a, Ficd, Flad1, G3bp1, Galnt2, Gbp8, Gcn1, Gm14387, Gm14399, Gm14403, Gm20657, Gm29609, Gm42927, Gm43498, Gm43960,
Gmppb, Gmps, Golph3l, Golt1b, Gpatch4, Grk3, Gtpbp4, Hcfc1, Hdac1, Hdhd3, Heatr3, Hip1r, Hipk2, Hnrnpa1, Hopx, Hsd17b7, Htt, Idh3a, Idi1, Igfbp2, Ik, Ikzf4, Insc, Ints12, Ints2,
Irgq, Isg20l2, Jagn1, Kat2a, Kctd7, Khdrbs1, Kif5b, Klf12, Kpna2, Larp4, Larp4b, Lbr, Leng1, Lgr5, Lss, Mak16, Mapk6, Max, Med24, Mical2, Mlx, Mmab, Mphosph10, Mrpl47, Mrtfa,
Ms4a6c, Msmo1, Mvd, Mvk, Mybbp1a, Naaladl2, Nacc1, Ncbp1, Ndufaf4, Nemf, Nfatc2ip, Nfxl1, Ngdn, Nip7, Nktr, Nle1, Nol10, Nol11, Nol6, Nolc1, Nop56, Nop58, Nop9, Nsdhl, Nucleolin,
Nup155, Pcsk9, Pdcd11, Pdcl, Pdss1, Pelo, Pgs1, Phf20l1, Pigo, Pik3c2a, Pik3c2b, Pik3r1, Plagl2, Polr3f, Ppat, Ppfia1, Pphln1, Ppil4, Ppm1g, Ppp1r3e, Pprc1, Prmt7, Prpf31, Prpf4b, Prrc2a,
Ptk6, Pura, Ranbp2, Rars2, Rbks, Rbm10, RP23-457I3.2, Rpl10a, Rrp12, Rsl1d1, Samhd1, Sec23b, Sf3a3, Sf3b1, Sf3b3, Sik1, Skil, Slc12a2, Slc35c1, Slc38a12, Slc7a5, Smad5, Smarcad1, Smchd1, Snip1,
Snrnp200, Sqle, Srsf2, Srsf3, Srsf7, St3gal1, Stard4, Strn, Supt5, Supt6, Taf1, Taf9, Tcf12, Tgfbr1, Tgm1, Thada, Thoc5, Tmem39a, Tmem63b, Tmem97, Tomm40, Trim28, Trmt61a, Trp53rka, Tsr1,
Ttc17, Tut1, Txlna, Txndc11, Ufl1, Urad, Usp36, Utp20, Vps37a, Wdr37, Wdr43, Wdr5b, Wdr6, Wdr75, Wdr77, Wfs1, Xpo4, Xrn2, Yrdc, Zfp280c, Zfp566, Zfp862-ps, Zfp87, Zscan22, Zswim1

Down-regulated or lower (250):
Ppp2r2d, Arhgef3, Retreg1, Mast3, Cnpy4, Mob3b, Dnmbp, Prob1, Ppargc1b, Casp9, Brca2, Asic5, Gm14519, Rbm43, Smtn, Serpinh1, Zfp36, Btnl12, Smap2, Foxo1, Des, Ncaph, Rad54b, Eefsec, Fam13a,
GM42742, Lyrm4, Lig1, Col5a3, B3glct, Bcor, Per1, Zfp36l1-ps, Wdr81, Acer2, Vwa3b, Tent5a, Oga, S100a6, Itpka, Zfp985, Purg, Angptl4, Unc5b, Camk2n1, Calcoco1, Tcim, Atp5l-ps2, Jade1, Heca,
Gm18776, Krt23, Ikbkg, Dsc2, Anxa8, Vps29, Tdo2, Ctdsp2, Igf1r, Syt3, Nr1i2, Git1, Kcnk5, Baiap2, Rhob, Bcl2l1, Gcdh, Ccn2, Flcn, Slc8b1, Apol9b, Tmie, Slc25a47, Xkr6, Cpeb2,
Dpy19l3, Cdc42ep4, Ip6k2, Tnfrsf1b, Tmc4, Akr1c19, Klf13, Plekhg3, Sephs2, Btg1, Aspa, Carhsp1, Fn3k, Tyw5, Lmo7, Gramd2b, Ankra2, Adra1a, Nr1i3, Tmem82, Proser2, Tmem177, Dusp1, Pde5a, Syne1,
Amotl2, Il6ra, Srrm4, Nr4a1, Mapk1ip1, Eva1a, Rai2, Arhgdib, Kcnn2, Ces1b, Themis, Ulk1, Sema5b, Zfp982, Rab17, Ppfibp2, Stoml1, Fbxl20, Rsrp1, Lin9, Fgfr2, Ell2, Ddi2, LHFP, Dennd2b,
Pou2f1, Zfp36l2, Mup-ps14, Sall1, Hjv, Terf1, Sytl1, Anxa2, Txnip, Cep19, Aldh5a1, Cyp2a12, Npc1, Atoh8, Rassf3, Zcchc3, Plekhf1, Rap2c, Gata6, Cebpe, Sppl3, Ptp4a1, Gabarapl1, Mas1, Tnnt1,
Cenpl, Ccnf, Mia3, Zrsr2-ps1, Jun, Mapk15, Mtrnr2l7, Lonp1, Ssh1, Gm19040, Lurap1l, Cnppd1, Cdc14b, Cblb, Casp6, Ccn1, Trim34a, Taok3, Tent5c, Snai2, Aox1, Gm28551, RP23-193M8.3, Jund, Klhdc7a,
Cyp2d40, Notch1, Zfpm2, Tedc2, Rasa3, Rps6ka5, Ugt2b36, Ube2h, Tmem140, Spata2l, Serf1, Nanp, Tk1, Rab43, Spart, Slc6a9, Dhrs4, Junb, Tns2, Pcbp4, Gm8186, Degs1l, Shcbp1, Ces2d-ps, Rab9,
N4bp2l1, Dnajc9, Cebpd, Prpsap1, Glt28d2, Art4, Cys1, Maz, Efna5, Mknk2, Zswim9, Trafd1, Mafg, Acads, Zfp367, Slc25a34, Cfap20, BC024139, Lrfn4, Ube2c, Wnt9a, Sorbs3, Tob2, Cebpb, Pkmyt1,
Tram2, Pcbp3, Dyrk2, Fos, A930004D18Rik, H2ac25, Rasl11a, Tmem131l, Tef, Ccdc148, Plekhb1, Bmf, Sirt3, Cndp1, Zfp385b, Erbb3, Ugt3a1, Pim3, Pik3ip1, Rabep1, Ccdc28a, Tbl1xr1, Gdf15, Dixdc1, Gclc
